Signature: DEXAMETHASONE
Species: Homo sapiens
Database: PTMsigDB
Category: sites that change under a drug in P100 assays

Proteins with sites that go up (62):
- DDX46 (DEAD-box helicase 46): S804 up
- MCM6 (minichromosome maintenance complex component 6): S13 up
- PHLDB1 (pleckstrin homology like domain family B member 1): S563 up
- PML (PML nuclear body scaffold): S518 up
- CCNYL1 (cyclin Y like 1): S344 up
- RPLP1 (ribosomal protein lateral stalk subunit P1): S104 up
- CEP131 (centrosomal protein 131): S78 up
- RAP1GAP (RAP1 GTPase activating protein): S484 up
- PAK2 (p21 (RAC1) activated kinase 2): S141 up
- AUTS2 (activator of transcription and developmental regulator AUTS2): S1233 up
- DCAF1 (DDB1 and CUL4 associated factor 1): S1000 up
- SEPTIN7 (septin 7): T426 up
- EIF3F (eukaryotic translation initiation factor 3 subunit F): S258 up
- WDR20 (WD repeat domain 20): S491 up
- CENPC (centromere protein C): T130 up
- TBC1D10B (TBC1 domain family member 10B): T148 up
- CDC42BPB (CDC42 binding protein kinase beta): S1690 up
- NHSL3 (NHS like 3): S862 up
- CHAMP1 (chromosome alignment maintaining phosphoprotein 1): S214 up
- NUMA1 (nuclear mitotic apparatus protein 1): S1225 up
- ZNF318 (zinc finger protein 318): S1896 up
- CTNNB1 (catenin beta 1): S552 up
- CLK2 (CDC like kinase 2): S142 up
- FAM76B (family with sequence similarity 76 member B): S193 up
- RPS6 (ribosomal protein S6): S236 up
- AJM1 (apical junction component 1 homolog): S109 up
- LMNB1 (lamin B1): T20 up
- INF2 (inverted formin 2): S359 up
- MYO9B (myosin IXB): S1935 up
- FLNA (filamin A): S1533 up; S2414 up
- ENSA (endosulfine alpha): S83 up
- CCDC8 (coiled-coil domain containing 8 subunit of 3M complex): S142 up
- HUWE1 (HECT, UBA and WWE domain containing E3 ubiquitin protein ligase 1): S1084 up
- TANC1 (tetratricopeptide repeat, ankyrin repeat and coiled-coil containing 1): S67 up
- CASKIN2 (CASK interacting protein 2): S858 up
- PLEC (plectin): S21 up
- KHSRP (KH-type splicing regulatory protein): S480 up
- FGD1 (FYVE, RhoGEF and PH domain containing 1): S135 up
- MPRIP (myosin phosphatase Rho interacting protein): S326 up
- PXN (paxillin): S106 up
- NUCLEOLIN (nucleolin multifunctional protein): S67 up
- HERC2 (HECT and RLD domain containing E3 ubiquitin protein ligase 2): S2454 up
- BIN1 (bridging integrator 1): S331 up
- WDR44 (WD repeat domain 44): T219 up
- AKIRIN2 (akirin 2): S21 up
- ROCK2 (Rho associated coiled-coil containing protein kinase 2): S1361 up
- HIC1 (HIC ZBTB transcriptional repressor 1): S237 up
- RTKN (rhotekin): S106 up
- DSTN (destrin, actin depolymerizing factor): S3 up
- SGO1 (shugoshin 1): S468 up
- GFPT1 (glutamine--fructose-6-phosphate transaminase 1): S261 up
- CEP170 (centrosomal protein 170): S359 up
- TPD52L2 (TPD52 like 2): S166 up
- CFAP97 (cilia and flagella associated protein 97): S488 up
- CPEB2 (cytoplasmic polyadenylation element binding protein 2): S89 up
- SF1 (splicing factor 1): S80 up; S82 up
- ZNF462 (zinc finger protein 462): T1008 up
- PPP1R13L (protein phosphatase 1 regulatory subunit 13 like): S158 up
- LIMCH1 (LIM and calponin homology domains 1): S231 up
- ARHGEF12 (Rho guanine nucleotide exchange factor 12): T736 up
- MCM3 (minichromosome maintenance complex component 3): S728 up
- HP1BP3 (heterochromatin protein 1 binding protein 3): S465 up

Proteins with sites that go down (39):
- IGF2R (insulin like growth factor 2 receptor): S2409 down
- UBR4 (ubiquitin protein ligase E3 component n-recognin 4): S625 down
- RPS6KA3 (ribosomal protein S6 kinase A3): S715 down
- SPEN (spen family transcriptional repressor): S623 down
- TOR1AIP1 (torsin 1A interacting protein 1): S215 down
- CCAR2 (cell cycle and apoptosis regulator 2): S124 down
- SF3B2 (splicing factor 3b subunit 2): S309 down; S307 down
- RBL1 (RB transcriptional corepressor like 1): S1041 down
- RBM8A (RNA binding motif protein 8A): S24 down
- NPM1 (nucleophosmin 1): S70 down; T199 down
- GAS2L1 (growth arrest specific 2 like 1): S316 down
- HSF1 (heat shock transcription factor 1): S363 down
- ANAPC1 (anaphase promoting complex subunit 1): S547 down
- NOL7 (nucleolar protein 7): S133 down
- SPECC1 (sperm antigen with calponin homology and coiled-coil domains 1): S55 down
- CTCF (CCCTC-binding factor): T518 down
- PSMA5 (proteasome 20S subunit alpha 5): T55 down
- SMG7 (SMG7 nonsense mediated mRNA decay factor): S781 down
- PBRM1 (polybromo 1): T301 down
- CNOT12 (CCR4-NOT transcription complex subunit 12): S1024 down; S498 down
- S100A16 (S100 calcium binding protein A16): S27 down
- MTCL1 (microtubule crosslinking factor 1): S1730 down
- UBAP2L (ubiquitin associated protein 2 like): S609 down
- HNRNPA3 (heterogeneous nuclear ribonucleoprotein A3): S358 down
- TRIM28 (tripartite motif containing 28): S757 down
- NPHP4 (nephrocystin 4): S142 down
- RBM14 (RNA binding motif protein 14): S582 down
- TOP2B (DNA topoisomerase II beta): S1581 down
- TMSB10 (thymosin beta 10): S12 down
- ZMYM4 (zinc finger MYM-type containing 4): S122 down
- SERBP1 (SERPINE1 mRNA binding protein 1): S330 down
- RBMX (RNA binding motif protein X-linked): S284 down
- DPYSL3 (dihydropyrimidinase like 3): T509 down
- IBTK (inhibitor of Bruton tyrosine kinase): S1045 down
- TNIP1 (TNFAIP3 interacting protein 1): S266 down
- NOM1 (nucleolar protein with MIF4G domain 1): S139 down
- U2AF2 (U2 small nuclear RNA auxiliary factor 2): S2 down
- PPIG (peptidylprolyl isomerase G): T358 down
- PPP1R12A (protein phosphatase 1 regulatory subunit 12A): S507 down

Proteins with sites that go both ways (4):
- AHNAK (AHNAK nucleoprotein): S41 up; T324 up; T5824 down
- LARP1 (La ribonucleoprotein 1, translational regulator): S774 up; S548 down
- MKI67 (marker of proliferation Ki-67): S1937 up; S1207 down
- SRRM1 (serine and arginine repetitive matrix 1): S638 down; S450 up
